CPC007 HA1E 24H-mls-0390843.0001-10.0
Homo sapiens, Enrichr library LINCS L1000 Chem Pert

Set type: genes differentially expressed after treatment with a drug or compound
Resource: https://clue.io/

Up-regulated or higher (43):
APOE, ARHGAP19, ARHGAP22, ASRGL1, ATXN7L1, BCL7B, C2CD5, C5, CCDC30, CD40, CEP76, CNKSR1, CPD, CRYGB, CRYGC, CYP2W1, DDX28, DTNA, ECD, ELAVL1, FBXO9, GFAP, GRID2, GRM5, GTF2F1,
HAVCR1, HEMK1, HEY1, HHLA1, ITCH, ITFG2, MAIP1, MBNL2, MNAT1, PGRMC1, PLXNB2, PTK2B, PTMA, RPA2, SNCA, TANK, TBC1D1, VAV3

Down-regulated or lower (34):
- ACAA2 (acetyl-CoA acyltransferase 2)
- ADAMTS7 (ADAM metallopeptidase with thrombospondin type 1 motif 7)
- ANO2 (anoctamin 2)
- ARMC1 (armadillo repeat containing 1)
- ASGR2 (asialoglycoprotein receptor 2)
- ATF7IP (activating transcription factor 7 interacting protein)
- BABAM2 (BRISC and BRCA1 A complex member 2)
- BCAT2 (branched chain amino acid transaminase 2)
- BCL7A (BAF chromatin remodeling complex subunit BCL7A)
- BOP1 (BOP1 ribosomal biogenesis factor)
- BRD3OS (BRD3 opposite strand)
- CA12 (carbonic anhydrase 12)
- CAPNS1 (calpain small subunit 1)
- CCL19 (C-C motif chemokine ligand 19)
- CCR1 (C-C motif chemokine receptor 1)
- CD8B (CD8 subunit beta)
- CEP68 (centrosomal protein 68)
- COL18A1 (collagen type XVIII alpha 1 chain)
- COPS8 (COP9 signalosome subunit 8)
- CRB1 (crumbs cell polarity complex component 1)
- DPYD (dihydropyrimidine dehydrogenase)
- GTF2E2 (general transcription factor IIE subunit 2)
- HHEX (hematopoietically expressed homeobox)
- MCFD2 (multiple coagulation factor deficiency 2, ER cargo receptor complex subunit)
- NRP1 (neuropilin 1)
- P4HA2 (prolyl 4-hydroxylase subunit alpha 2)
- PDE4DIP (phosphodiesterase 4D interacting protein)
- PPP1R14B (protein phosphatase 1 regulatory inhibitor subunit 14B)
- PRKAR1B (protein kinase cAMP-dependent type I regulatory subunit beta)
- REEP4 (receptor accessory protein 4)
- RPP38 (ribonuclease P/MRP subunit p38)
- SOX11 (SRY-box transcription factor 11)
- TIPARP (TCDD inducible poly(ADP-ribose) polymerase)
- ZNF83 (zinc finger protein 83)
